# Perturb_9848_KO_DCAF15_SRP214323

Organism: Homo sapiens
Source: Harmonizome dataset PerturbAtlas Signatures of Differentially Expressed Genes for Gene Perturbations
Set type: gene perturbation
Association: gene-gene perturbation associations by differential expression of gene A following perturbation of gene B
Measurement: gene expression by RNA-seq

KO perturbation targeting DCAF15 in K562 cell line (Study accession: SRP214323) (PerturbAtlas)

Increased expression (1):
- ATP5F1E (ATP synthase F1 subunit epsilon)
